Organism: Homo sapiens
Source: Harmonizome dataset Tahoe Therapeutics Tahoe 100M Perturbation Atlas
Set type: drug perturbation
Association: gene-drug perturbation associations by differential expression of gene following drug perturbation
Measurement: gene expression by RNA-seq

Increased expression (100):
- TMEM156 (transmembrane protein 156)
- AKAP12 (A-kinase anchoring protein 12)
- CXCL8 (C-X-C motif chemokine ligand 8)
- HSP90B1 (heat shock protein 90 beta family member 1)
- GAPDH (glyceraldehyde-3-phosphate dehydrogenase)
- DCBLD2 (discoidin, CUB and LCCL domain containing 2)
- ITGA2 (integrin subunit alpha 2)
- GOLGA4 (golgin A4)
- PRRC2C (proline rich coiled-coil 2C)
- NPM1 (nucleophosmin 1)
- TXNRD1 (thioredoxin reductase 1)
- KLHL5 (kelch like family member 5)
- NR3C1 (nuclear receptor subfamily 3 group C member 1)
- RPS6 (ribosomal protein S6)
- MT2A (metallothionein 2A)
- KTN1 (kinectin 1)
- HSP90AA1 (heat shock protein 90 alpha family class A member 1)
- PABPC1 (poly(A) binding protein cytoplasmic 1)
- NRP1 (neuropilin 1)
- RICTOR (RPTOR independent companion of MTOR complex 2)
- JMJD1C (jumonji domain containing 1C)
- VIM (vimentin)
- SFTPA2 (surfactant protein A2)
- LTBP1 (latent transforming growth factor beta binding protein 1)
- B2M (beta-2-microglobulin)
- ANKRD28 (ankyrin repeat domain 28)
- FTH1 (ferritin heavy chain 1)
- ERBIN (erbb2 interacting protein)
- ALCAM (activated leukocyte cell adhesion molecule)
- DST (dystonin)
- PTMA (prothymosin alpha)
- CALM2 (calmodulin 2)
- TPM3 (tropomyosin 3)
- RACK1 (receptor for activated C kinase 1)
- KMT2E (lysine methyltransferase 2E (inactive))
- DENND5B (DENN domain containing 5B)
- NIPBL (NIPBL cohesin loading factor)
- IL6ST (interleukin 6 cytokine family signal transducer)
- TBC1D8 (TBC1 domain family member 8)
- ATP2B1 (ATPase plasma membrane Ca2+ transporting 1)
- CD55 (CD55 molecule (Cromer blood group))
- ELL2 (elongation factor for RNA polymerase II 2)
- MKI67 (marker of proliferation Ki-67)
- P4HA1 (prolyl 4-hydroxylase subunit alpha 1)
- STC2 (stanniocalcin 2)
- NTN4 (netrin 4)
- CENPF (centromere protein F)
- VEGFA (vascular endothelial growth factor A)
- ESYT2 (extended synaptotagmin 2)
- PHLDA1 (pleckstrin homology like domain family A member 1)
- SAMD4A (sterile alpha motif domain containing 4A)
- SVIL (supervillin)
- PLEKHA5 (pleckstrin homology domain containing A5)
- MBNL1 (muscleblind like splicing regulator 1)
- RPL37A (ribosomal protein L37a)
- ATP2B4 (ATPase plasma membrane Ca2+ transporting 4)
- RNF145 (ring finger protein 145)
- RPS12 (ribosomal protein S12)
- ARHGEF12 (Rho guanine nucleotide exchange factor 12)
- FTL (ferritin light chain)
- BNIP3 (BCL2 interacting protein 3)
- CDCP1 (CUB domain containing protein 1)
- HIVEP2 (HIVEP zinc finger 2)
- HSP90AB1 (heat shock protein 90 alpha family class B member 1)
- PTBP3 (polypyrimidine tract binding protein 3)
- CRIM1 (cysteine rich transmembrane BMP regulator 1)
- PARD3 (par-3 family cell polarity regulator)
- FNBP1 (formin binding protein 1)
- EIF5B (eukaryotic translation initiation factor 5B)
- EZR (ezrin)
- RPL26 (ribosomal protein L26)
- AKAP9 (A-kinase anchoring protein 9)
- MAP1B (microtubule associated protein 1B)
- PDS5A (PDS5 cohesin associated factor A)
- S100A6 (S100 calcium binding protein A6)
- LRP6 (LDL receptor related protein 6)
- HSPD1 (heat shock protein family D (Hsp60) member 1)
- DOCK5 (dedicator of cytokinesis 5)
- NRIP1 (nuclear receptor interacting protein 1)
- EIF3A (eukaryotic translation initiation factor 3 subunit A)
- UGCG (UDP-glucose ceramide glucosyltransferase)
- DSTN (destrin, actin depolymerizing factor)
- HIF1A (hypoxia inducible factor 1 subunit alpha)
- ACBD3 (acyl-CoA binding domain containing 3)
- SRPK2 (SRSF protein kinase 2)
- RPS8 (ribosomal protein S8)
- KIF5B (kinesin family member 5B)
- PLOD2 (procollagen-lysine,2-oxoglutarate 5-dioxygenase 2)
- ASH1L (ASH1 like histone lysine methyltransferase)
- RAB6A (RAB6A, member RAS oncogene family)
- EPRS1 (glutamyl-prolyl-tRNA synthetase 1)
- RPS27 (ribosomal protein S27)
- YBX3 (Y-box binding protein 3)
- RPLP1 (ribosomal protein lateral stalk subunit P1)
- RPS25 (ribosomal protein S25)
- AHR (aryl hydrocarbon receptor)
- GPBP1 (GC-rich promoter binding protein 1)
- WAC (WW domain containing adaptor with coiled-coil)
- CSGALNACT2 (chondroitin sulfate N-acetylgalactosaminyltransferase 2)
- ANKRD12 (ankyrin repeat domain 12)

Decreased expression (100):
- FN1 (fibronectin 1)
- NRG1 (neuregulin 1)
- PTGS2 (prostaglandin-endoperoxide synthase 2)
- HMGA2 (high mobility group AT-hook 2)
- GBE1 (1,4-alpha-glucan branching enzyme 1)
- AEBP2 (AE binding protein 2)
- VCL (vinculin)
- KCNMA1 (potassium calcium-activated channel subfamily M alpha 1)
- SQSTM1 (sequestosome 1)
- GRB10 (growth factor receptor bound protein 10)
- INTS6 (integrator complex subunit 6)
- GLIS3 (GLIS family zinc finger 3)
- HNRNPA2B1 (heterogeneous nuclear ribonucleoprotein A2/B1)
- CYP1B1 (cytochrome P450 family 1 subfamily B member 1)
- LRRC23 (leucine rich repeat containing 23)
- MBD5 (methyl-CpG binding domain protein 5)
- FAM20C (FAM20C golgi associated secretory pathway kinase)
- HNRNPH1 (heterogeneous nuclear ribonucleoprotein H1)
- TUFT1 (tuftelin 1)
- CADM1 (cell adhesion molecule 1)
- PRELID2 (PRELI domain containing 2)
- LRMDA (leucine rich melanocyte differentiation associated)
- HSPA5 (heat shock protein family A (Hsp70) member 5)
- PTPRD (protein tyrosine phosphatase receptor type D)
- AHNAK2 (AHNAK nucleoprotein 2)
- AHRR (aryl hydrocarbon receptor repressor)
- SCD (stearoyl-CoA desaturase)
- LOX (lysyl oxidase)
- DPYD (dihydropyrimidine dehydrogenase)
- NCOA7 (nuclear receptor coactivator 7)
- TENM4 (teneurin transmembrane protein 4)
- ZMIZ1 (zinc finger MIZ-type containing 1)
- SOD2 (superoxide dismutase 2)
- TAS2R14 (taste 2 receptor member 14)
- HLA-B (major histocompatibility complex, class I, B)
- ERO1A (endoplasmic reticulum oxidoreductase 1 alpha)
- FLNA (filamin A)
- DNAH5 (dynein axonemal heavy chain 5)
- CNIH3 (cornichon family AMPA receptor auxiliary protein 3)
- DDX5 (DEAD-box helicase 5)
- RAD51B (RAD51 paralog B)
- TBC1D22A (TBC1 domain family member 22A)
- HPCAL1 (hippocalcin like 1)
- ZC3HAV1 (zinc finger CCCH-type containing, antiviral 1)
- WSB1 (WD repeat and SOCS box containing 1)
- MAML2 (mastermind like transcriptional coactivator 2)
- GNPDA1 (glucosamine-6-phosphate deaminase 1)
- TGFB1 (transforming growth factor beta 1)
- SOX5 (SRY-box transcription factor 5)
- SPDYA (speedy/RINGO cell cycle regulator family member A)
- LOXL2 (lysyl oxidase like 2)
- ZBTB20 (zinc finger and BTB domain containing 20)
- TGFA (transforming growth factor alpha)
- IGFBP5 (insulin like growth factor binding protein 5)
- ADAM8 (ADAM metallopeptidase domain 8)
- ITPR1 (inositol 1,4,5-trisphosphate receptor type 1)
- TMSB10 (thymosin beta 10)
- ZSWIM6 (zinc finger SWIM-type containing 6)
- POU2F2 (POU class 2 homeobox 2)
- APOLD1 (apolipoprotein L domain containing 1)
- SEMA4A (semaphorin 4A)
- OBSCN (obscurin, cytoskeletal calmodulin and titin-interacting RhoGEF)
- RPH3AL (rabphilin 3A like (without C2 domains))
- CCDC138 (coiled-coil domain containing 138)
- NABP1 (nucleic acid binding protein 1)
- RALY (RALY heterogeneous nuclear ribonucleoprotein)
- GOLGA7B (golgin A7 family member B)
- SLC5A3 (solute carrier family 5 member 3)
- HDLBP (high density lipoprotein binding protein)
- SLC16A3 (solute carrier family 16 member 3)
- COL7A1 (collagen type VII alpha 1 chain)
- AGAP1 (ArfGAP with GTPase domain, ankyrin repeat and PH domain 1)
- SLC35F3 (solute carrier family 35 member F3)
- GLUL (glutamate-ammonia ligase)
- ACTN4 (actinin alpha 4)
- NAV1 (neuron navigator 1)
- WDR1 (WD repeat domain 1)
- LPCAT1 (lysophosphatidylcholine acyltransferase 1)
- ITGB4 (integrin subunit beta 4)
- IGFBP3 (insulin like growth factor binding protein 3)
- SDK1 (sidekick cell adhesion molecule 1)
- LY6E (lymphocyte antigen 6 family member E)
- MCL1 (MCL1 apoptosis regulator, BCL2 family member)
- FERMT2 (FERM domain containing kindlin 2)
- RNF220 (ring finger protein 220)
- CUX1 (cut like homeobox 1)
- FGF18 (fibroblast growth factor 18)
- EFCAB13 (EF-hand calcium binding domain 13)
- ACTG1 (actin gamma 1)
- BAIAP2 (BAR/IMD domain containing adaptor protein 2)
- SERPINE2 (serpin family E member 2)
- BRIP1 (BRCA1 interacting DNA helicase 1)
- KDM4B (lysine demethylase 4B)
- MRPS6 (mitochondrial ribosomal protein S6)
- CTSD (cathepsin D)
- FHIT (fragile histidine triad diadenosine triphosphatase)
- ITGA3 (integrin subunit alpha 3)
- TTC23L (tetratricopeptide repeat domain 23 like)
- SYT1 (synaptotagmin 1)
- SHC3 (SHC adaptor protein 3)

Set: Pasireotide (acetate)_SW 900
Pasireotide (acetate) perturbation in SW 900 cell line (Tahoe Therapeutics)
